# Phagocytosis genes in U-937

Organism: Homo sapiens
Source: BioGRID ORCS
Library: Bassik Human CRISPR Knockout Library (CRISPRn, knockout, Cas9)
Format: Pool, phenotype screen
Genes scored: 20503
Analysis: CasTLE
Hit criterion: Score.1 (CasTLE Score) >= 19.5
Study: Haney MS (2018), PMID 30397336

Authors exposed cells to 0.43 um diameter superparamagnetic beads then used magnetic selection and sequencing to identify cells where particle uptake (phagocytosis) was affected.|gRNAs with positive combo effects are enriched in the magnetically bound fraction and represent genes that are necessary for efficient phagocytosis, while gRNAs with negative combo effects are depleted in the magnetically bound fraction and represent genes that inhibit phagocytosis

Hits (91):
- FERMT3 (FERM domain containing kindlin 3): CasTLE Score 80.2
- SLC35A2 (solute carrier family 35 member A2): CasTLE Score 73.1
- NHLRC2 (NHL repeat containing 2): CasTLE Score 71.4
- TLN1 (talin 1): CasTLE Score 68.7
- PRKCD (protein kinase C delta): CasTLE Score 68.2
- TM2D2 (TM2 domain containing 2): CasTLE Score 64.6
- PRKD2 (protein kinase D2): CasTLE Score 57.5
- TM2D3 (TM2 domain containing 3): CasTLE Score 55.6
- NCKAP1L (NCK associated protein 1 like): CasTLE Score 51.9
- ITGB2 (integrin subunit beta 2): CasTLE Score 50.7
- PRKCB (protein kinase C beta): CasTLE Score 50.6
- ITGAL (integrin subunit alpha L): CasTLE Score 48.2
- PLEK (pleckstrin): CasTLE Score 46.3
- ICAM1 (intercellular adhesion molecule 1): CasTLE Score 42
- ARPC4-TTLL3 (ARPC4-TTLL3 readthrough): CasTLE Score 41.1
- LCMT1 (leucine carboxyl methyltransferase 1): CasTLE Score 40.4
- TM2D1 (TM2 domain containing 1): CasTLE Score 40.3
- YPEL5 (yippee like 5): CasTLE Score 39.8
- PPME1 (protein phosphatase methylesterase 1): CasTLE Score 39.1
- RPS6KA1 (ribosomal protein S6 kinase A1): CasTLE Score 38
- CHIC2 (cysteine rich hydrophobic domain 2): CasTLE Score 37.9
- ERP44 (endoplasmic reticulum protein 44): CasTLE Score 37.2
- HSD17B12 (hydroxysteroid 17-beta dehydrogenase 12): CasTLE Score 36.6
- KAT6A (lysine acetyltransferase 6A): CasTLE Score 36.6
- DDA1 (DET1 and DDB1 associated 1): CasTLE Score 35
- NIPBL (NIPBL cohesin loading factor): CasTLE Score 33.8
- ABI1 (abl interactor 1): CasTLE Score 33.4
- CYFIP1 (cytoplasmic FMR1 interacting protein 1): CasTLE Score 32.1
- HSPA13 (heat shock protein family A (Hsp70) member 13): CasTLE Score 31.8
- SUCNR1 (succinate receptor 1): CasTLE Score 31.6
- NPC2 (NPC intracellular cholesterol transporter 2): CasTLE Score 30.8
- STUB1 (STIP1 homology and U-box containing protein 1): CasTLE Score 30.7
- CHD8 (chromodomain helicase DNA binding protein 8): CasTLE Score 28.8
- CUL3 (cullin 3): CasTLE Score 28.6
- CD93 (CD93 molecule): CasTLE Score 28.3
- UBE2D3 (ubiquitin conjugating enzyme E2 D3): CasTLE Score 28.3
- FABP5 (fatty acid binding protein 5): CasTLE Score 28.2
- GALK2 (galactokinase 2): CasTLE Score 28.2
- AFF2 (ALF transcription elongation factor 2): CasTLE Score 27.4
- ACTR3 (actin related protein 3): CasTLE Score 27
- DRC11 (dynein regulatory complex subunit 11): CasTLE Score 26.9
- AMMECR1 (AMMECR nuclear protein 1): CasTLE Score 26.8
- TLE3 (TLE family member 3, transcriptional corepressor): CasTLE Score 26.8
- RIC8A (RIC8 guanine nucleotide exchange factor A): CasTLE Score 26.5
- BRD9 (bromodomain containing 9): CasTLE Score 26.4
- GFM1 (G elongation factor mitochondrial 1): CasTLE Score 26.3
- MLLT1 (MLLT1 super elongation complex subunit): CasTLE Score 26.2
- B4GALT1 (beta-1,4-galactosyltransferase 1): CasTLE Score 25.9
- SLC25A51 (solute carrier family 25 member 51): CasTLE Score 25.9
- TMEM167A (transmembrane protein 167A): CasTLE Score 25.3
- STAG2 (STAG2 cohesin complex component): CasTLE Score 24.9
- UBE2L3 (ubiquitin conjugating enzyme E2 L3): CasTLE Score 24.6
- CAND1 (cullin associated and neddylation dissociated 1): CasTLE Score 24.6
- YTHDF2 (YTH N6-methyladenosine RNA binding protein F2): CasTLE Score 24.5
- HIKESHI (heat shock protein nuclear import factor hikeshi): CasTLE Score 24.4
- RPL28 (ribosomal protein L28): CasTLE Score 24.4
- RFC3 (replication factor C subunit 3): CasTLE Score 24.4
- ARPC2 (actin related protein 2/3 complex subunit 2): CasTLE Score 24.3
- FBXO48 (F-box protein 48): CasTLE Score 24.2
- NSMCE1 (NSE1 component of SMC5/6 complex): CasTLE Score 24.1
- TMEM165 (transmembrane protein 165): CasTLE Score 24.1
- CCM2 (CCM2 scaffold protein): CasTLE Score 24.1
- ZMYND8 (zinc finger MYND-type containing 8): CasTLE Score 23.9
- NPEPPS (aminopeptidase puromycin sensitive): CasTLE Score 23.3
- ARPC3 (actin related protein 2/3 complex subunit 3): CasTLE Score 23.3
- ZNF217 (zinc finger protein 217): CasTLE Score 23.2
- MEF2D (myocyte enhancer factor 2D): CasTLE Score 23
- ETV6 (ETS variant transcription factor 6): CasTLE Score 22.3
- WDR36 (WD repeat domain 36): CasTLE Score 22.2
- LBX1 (ladybird homeobox 1): CasTLE Score 22.2
- CDC42 (cell division cycle 42): CasTLE Score 21.8
- LZTR1 (leucine zipper like post translational regulator 1): CasTLE Score 21.8
- RAD21 (RAD21 cohesin complex component): CasTLE Score 21.8
- KAT7 (lysine acetyltransferase 7): CasTLE Score 21.7
- STT3A (STT3 oligosaccharyltransferase complex catalytic subunit A): CasTLE Score 21.7
- FLI1 (Fli-1 proto-oncogene, ETS transcription factor): CasTLE Score 21.6
- NOP14 (NOP14 nucleolar protein): CasTLE Score 21.5
- PCNX1 (pecanex 1): CasTLE Score 21.2
- LINC02694 (long independently transcribed non-coding RNA 2694): CasTLE Score 21.2
- CHD2 (chromodomain helicase DNA binding protein 2): CasTLE Score 21.1
- PPP2R2A (protein phosphatase 2 regulatory subunit Balpha): CasTLE Score 21.1
- PSPC1 (paraspeckle component 1): CasTLE Score 21
- SETD1B (SET domain containing 1B, histone lysine methyltransferase): CasTLE Score 20.8
- PTPN7 (protein tyrosine phosphatase non-receptor type 7): CasTLE Score 20.6
- CAB39 (calcium binding protein 39): CasTLE Score 20.3
- CASC3 (CASC3 exon junction complex subunit): CasTLE Score 20.2
- ANLN (anillin, actin binding protein): CasTLE Score 19.8
- SMC1A (structural maintenance of chromosomes 1A): CasTLE Score 19.8
- GSX1 (GS homeobox 1): CasTLE Score 19.5
- RUNX1 (RUNX family transcription factor 1): CasTLE Score 19.5
- STK11 (serine/threonine kinase 11): CasTLE Score 19.5

Cells: U-937 (Lymphoma Cell Line)
Setup: Timecourse, 5 Days
Phenotype: phagocytosis
